Set: CPC009 PC3 6H-BRD-K08463963-10.0
Species: Homo sapiens
Database: Enrichr library LINCS L1000 Chem Pert
Set type: genes differentially expressed after treatment with a drug or compound
Resource: https://clue.io/

Up-regulated or higher (14):
- APOE (apolipoprotein E)
- BSPRY (B-box and SPRY domain containing)
- COPZ2 (coat protein complex I subunit zeta 2)
- COQ8A (coenzyme Q8A)
- DSG2 (desmoglein 2)
- HADHA (hydroxyacyl-CoA dehydrogenase trifunctional multienzyme complex subunit alpha)
- HSP90B1 (heat shock protein 90 beta family member 1)
- HSPH1 (heat shock protein family H (Hsp110) member 1)
- IGHM (immunoglobulin heavy constant mu)
- NREP (neuronal regeneration related protein)
- PHGDH (phosphoglycerate dehydrogenase)
- POLG2 (DNA polymerase gamma 2, accessory subunit)
- PTK2B (protein tyrosine kinase 2 beta)
- ZNF586 (zinc finger protein 586)

Down-regulated or lower (1):
PDE4DIP
